# Remodeling Enzyme Chd4 Architecture GSE138822 1

Organism: Mus musculus
Source: Enrichr library RNAseq Automatic GEO Signatures Mouse
Set type: genes differentially expressed between conditions of a GEO RNA-seq study

Up-regulated or higher (250):
1110002E22Rik, 1700048O20Rik, 2900026A02Rik, Abcc3, Ablim2, Acads, Adam3, Adcy6, Adcy8, Adrb2, Afap1, Ago4, Ano10, Arhgef2, Arhgef25, Arrdc1, As3mt, Asl, Atp8b3, Atrnl1, BC034090, Bdkrb2, C030048H21Rik, Hpca, Cacna1g,
Cadps, Cald1, Camkv, Cand2, Card10, Casq1, Catsperg1, Ccdc187, Ccdc40, Cda, Cdc14a, Cdc25b, Cdk18, Cfap46, Cgn, Chd5, Clcf1, Cobll1, Col12a1, Col6a1, Cox6b2, Cpne6, Cpne7, Cpne9, Creb5,
Csmd2, Cyp4f16, Cyp4f17, D430019H16Rik, Ddo, Ddr2, Dennd3, Cit, Dpf1, Ebf4, Elavl2, Elfn2, Eln, Eml3, Entpd2, Epha10, Ephb3, Etnk2, Eya2, F11r, Fam107b, Fam163b, Farp1, Fbxo7, Fgd5,
Flna, Fnbp1l, Foxp4, Fxyd7, Galns, Galntl6, Gm12653, Gm13181, Gm13183, Gm20706, Gnb3, Gpc2, Gpld1, Gprasp2, Hapln4, Helz2, Hmcn2, Hrk, Hspb8, Hspg2, Hyal1, Hydin, Iglon5, Il17rc, Impdh1,
Itga3, Itgb4, Itpr3, Iyd, Jag2, Kcnh6, Kcnq4, Khdrbs3, Kif19a, Klc3, Krt8, Ksr1, L1cam, Lama5, Llgl2, Lrrc3, Lrtm2, Ly6h, Mapk12, Mapkapk3, Marchf1, Mcam, Mei1, Meis3, Mgat5b,
Mical1, Mpp7, Mslnl, Msn, Mthfr, Mtss1, Mxra7, Nat3, Ncan, Necab1, Nfatc2, Ngef, Nhlh1, Nkd1, Nkpd1, Arc, Nppb, Nr1h3, Nt5dc2, Ntng1, Ntng2, Obscn, Oplah, Oprl1, Optn,
P4ha2, Pag1, Parp4, Pcbp3, Pde1b, Pfkfb4, Pla2g4f, Plcd1, Plcd3, Plekha6, Plekhg3, Plpp2, Plppr1, Plxnd1, Pnck, Prkcd, Prodh, Prr35, Prss41, Ptgfrn, Ptprf, Pwwp2b, Qsox1, Radil, Rasa4,
Resp18, Rgs11, Rhoq, Rimklb, Rin1, Rassf4, Ripk4, Rnaset2b, Rorc, Rwdd3, Ryr3, Cabp1, Sapcd2, Scarb1, Scn3b, Sec31b, Sema3b, Sema3f, Sema5b, Septin6, Sergef, Serinc2, Sfrp4, Sh3bgr, Sh3bp4,
Shc2, Slc16a6, Slc2a9, Slc44a5, Slc6a7, Smoc1, Sncaip, Snhg11, Spink13, Srsf12, Stard9, Stat6, Syde1, Syn3, Syndig1, Syne3, Syne4, Synj2, Synpo, Sytl1, Tekt2, Tex15, Tgfb1i1, Timp3, Tldc2,
Tmem144, Tmem176a, Tmem176b, Tnnc2, Trim55, Trim66, Trip10, Trpv6, Tspear, Ubap1l, Ubxn10, Uchl1, Ush1c, Vgll4, Vipr1, Vwa5b2, Vwa7, Wdr91, Wsb1, Wtip, Zcchc12, Zfp516, Zfp711, Zfp92, Zfpm1

Down-regulated or lower (250):
Crtam, Slc25a35, Spock1, Tenm2, Nrcam, Wscd2, Ntn4, Als2, Stx4a, Abhd16a, Metap1d, Dis3l, Cnnm4, Cdkl5, Gm15681, Cdh18, Zfp69, Cdyl2, Hs6st2, Qrsl1, Ano3, Gm15740, Kptn, Fbxw7, Aebp2,
Anks6, Eif4e3, Bsn, Elac1, Vrk1, Pard3, Slc16a14, Trim3, Hlcs, Uros, Sil1, Grb10, Frrs1l, Col19a1, Unc13c, Syne2, Tmem163, Lrrc3b, Crtc1, Il20rb, Mppe1, Ppt2, Klhl23, Prr16, Mus81,
Atp2b4, Klf13, Prss36, Tmem132c, Cgnl1, Rnf182, Csnk1g1, Patj, Zfp219, Kcnip4, Dennd11, Tbata, Svep1, Mgst3, Foxo1, Mpp4, Reps2, 4833439L19Rik, Ramp3, Snap25, Sema3a, Erc1, Dync1i1, Ttc39b, Col27a1,
Chil5, Ephx4, Usp3, Pclo, Ndst3, Rab37, Mmaa, Echdc2, Gm8185, Mtg1, Shld1, Sestd1, Ppargc1b, Ccdc74a, Bcl2l15, Maf, Mctp1, Adam22, Tmtc4, Specc1, Mrgprf, Slitrk1, Asph, Atp2b3, Epb41l4b,
Tada2a, Iqsec2, Ptpn22, Celf1, Trp73, Rbfox1, Csmd3, Pdgfa, Ttc34, Pnpla6, Vps13a, Mfsd8, Adam11, Tead4, Arhgef37, Kif26b, Tbc1d25, Zfp341, Sybu, Vipr2, Kif13a, Cenpu, Sh3d19, Clpb, Sri,
Galnt17, St3gal5, Marveld2, Kdm7a, Tmem62, Clstn2, Neto2, Peak1, Pan3, Galnt9, Fam185a, Cdh23, Arhgef3, Aloxe3, BC022960, Ahi1, Boc, Ggct, Rnf112, Ifi203, Enox2, Lancl3, Cnpy1, Vmn2r29, Kif22,
Map3k8, Mlh3, Zfp40, Ddx25, Pde6a, Cdh8, Deaf1, Pik3r3, Gm19125, Rnf123, Ano8, Usp28, Cxxc1, Ca11, Cdk2ap1, Lnx1, Mtus2, Ddb2, Atf1, Galnt13, Armh4, Gle1, Gm12846, En2, Ca9,
Tmem108, Zcwpw2, Ppip5k2, Mtrr, Fbxo45, Ssx2ip, Tsen2, Tdrd3, Sptssb, Cnnm1, Rnft2, Cadm1, Sppl2a, GM42742, Syt12, Tafa5, Tmem132a, Fbxl22, Dot1l, Nab2, Fam135b, Alad, Myo5c, Prrt2, Gm44524,
Fat3, Mndal, Rims4, Chst15, Exph5, Sez6l2, Mindy1, Slc29a4, Prune2, Bend6, Nup205, Arhgef7, Pgap3, Lrrn2, Ncald, Cdk5rap2, Cabp2, Porcn, Eqtn, Chrm3, Epha3, Prrt1, Ccndbp1, Per3, Faah,
Fbxw11, Dym, Ppox, Ccdc28b, Slc16a11, Pcsk2, Adra2c, Zdhhc18, Slc8a2, Itgb1bp1, Sel1l3, Gm18190, Dsc2, Fgf12, Tgm5, Syt9, Camkk2, Snca, Mpzl3, Ipcef1, Ap3m2, Robo1, Golm1, Fat1, Wrap73

Study: GSE138822
